Entecavir (monohydrate)_SHP-77
Homo sapiens, Harmonizome dataset Tahoe Therapeutics Tahoe 100M Perturbation Atlas

Entecavir (monohydrate) perturbation in SHP-77 cell line (Tahoe Therapeutics)

Set type: drug perturbation
Association: gene-drug perturbation associations by differential expression of gene following drug perturbation
Measurement: gene expression by RNA-seq

Increased expression (100):
HSP90AA1, NDRG1, GBE1, PLOD2, CAMK1D, MCL1, RORA, CTNNA1, DTNA, ERRFI1, CA8, TOP2A, FAM13A, ADARB2, PCCA, ZNF292, MCTP1, HNRNPA2B1, SINHCAF, DENND1A, MAP1B, NELL1, REV3L, ENO1, FOS,
CCNL1, APLP2, ERO1A, VEGFA, P4HB, GRB10, DGKD, EGLN3, EYA2, NUP58, STC1, CHGB, IGFBP5, PCBP2, RBPJ, HNRNPU, G2E3, CDC27, BHLHE40, EGLN1, HSPH1, CKAP5, TXNIP, PLEKHA1, PIAS2,
NBAS, ELL2, HSP90AB1, CEP152, LDHA, MKLN1, NUF2, MSN, YWHAZ, NEDD4L, AFF1, RAB6A, ATP2B1, XPO1, APP, PSD3, NT5C3A, BNIP3L, MED13L, PTK2, ZSWIM6, TSHZ2, TPM3, TRA2B, TIPARP,
POLR2A, FXR1, UBR5, NFKBIZ, PDIA6, P4HA1, LSAMP, ESRRG, ASPH, ANP32E, DOCK5, ATAD2, RTN4, PTBP3, DYRK1A, HMGB3, MBNL2, CENPF, BZW1, CACNA1A, CHD1L, ACSL3, MAP2K1, RUNX1, CCT2

Decreased expression (100):
PDE10A SNAP25 NALF1 SMOC1 CNKSR3 FNDC3A CACNA2D1 FGF14 RIT2 SLC7A2 KCND2 MYCBP2 AOPEP SNTG1 RIMS2 GRIK1 SMYD3 STXBP5 HSPA5 SIK2 PPARGC1A STAT1 IFI6 ADGRL2 PEG10
TENT5A COL22A1 ROBO1 TOX ZNF804A PDE4B PCSK2 GDAP1 MT2A NBEA KCNB2 PELI2 PCSK1 EIF3H NKAIN2 IGF1R NR3C1 GPC5 KIAA0825 NOVA1 MAP7 RPS6 TCF7L2 RPH3AL INHBA
FTL PEX5L PHF14 GNL3L FUS TMSB4X FAAH2 VAV2 FOXC1 CHST8 COA1 KCNE4 H1-0 SGIP1 RAD21 RALYL SASH1 GNG4 ARHGAP26 AP1S3 NCOR1 SLC36A4 TRIM9 TRAPPC9 KCTD8
LDLRAD4 VPS45 KCNH7 GULP1 ZC3H12B RPL26 RNF213 ASIC2 RPS27A CORO1C TRIM16 TAF1D RABGAP1L MAPK10 ATP6V0E1 CRK GRK5 RPL6 ZC3H13 SYT1 RPL35A MMP26 ABI2 PARM1 CALCA
